Organism: Homo sapiens
Source: Enrichr library Sciplex Drug Perturbation Signatures 2025
Set type: genes differentially expressed after treatment with a drug or compound
Resource: https://jaspar.elixir.no/

Up-regulated or higher (500):
ABI2, ABL2, ACSL3, ACTG1, ACTN4, ADAM17, AGO2, AGR2, AHCYL1, AHI1, AHNAK, AK2, AKAP13, AKR1B10, AKR1C1, AKR1C2, AKR1C3, ALCAM, ALDH1A1, ALKBH5, ANKRD11, ANKRD17, ANLN, ANP32B, ANXA2,
AP1S3, API5, ARHGAP11B, ARHGEF9, ARL4C, ARRB1, ASAH1, ASPH, ASPM, ASXL2, ATAD5, ATF6, ATG7, ATL2, ATP1B1, ATP5F1B, ATP5PB, AURKA, AUTS2, B3GALNT2, BANP, BAZ1B, BCAR3, BCL2L1, BCLAF1,
BDNF, BLTP3B, BOD1L1, BRCA1, C1D, CADM1, CALM1, CALM2, CALR, CAPNS1, CARM1, CARMIL1, CAVIN1, CBX5, CCDC18, CCDC88A, CCNB1, CCND1, CCND3, CDIN1, CEACAM19, CEACAM6, CELF1, CEMIP2, CENPE,
CENPF, CENPP, CEP128, CHD8, CHKA, CKAP5, CLPTM1, CLTA, CNOT1, COL5A2, COX4I1, CPSF2, CPSF3, CRBN, CREB3L2, CTDSPL, CTSB, CUEDC1, CUL5, CWF19L1, DBI, DCAF7, DCTN1, DDHD2, DENND4C,
DFFA, DHCR7, DHX36, DHX9, DIAPH2, DIAPH3, DNAJC2, DNAJC9, DNM2, DNMBP, DPY19L4, DSCAM, DSG2, DSPP, DST, DYNC1LI1, DYNC2H1, DYNLL1, EBPL, ECHDC1, EEF1B2, EEF2, EHD2, EIF3A, EIF3H,
EIF4G1, EIF4G2, ELF2, ELOVL5, ELP2, EMC10, ENO1, EPRS1, ERCC6L2, EREG, ERGIC1, EXO1, EXOC6, EXT1, EZR, FAM107B, FAM89A, FASTKD4, FAT1, FAU, FBXO34, FCHSD2, FLNA, FLNB, FLVCR1,
FMN1, FOXRED1, FRK, FSTL4, FTH1, FTL, G2E3, GAA, GABPB1, GALNT15, GAPDH, GEN1, GFOD1, GLMN, GMPS, GNB1, GNPDA1, GNS, GOLGA2, GOLGA3, GPATCH4, GPC1, GPC6, GSR, GTSE1,
H2AX, HCFC1, HECTD2, HIBADH, HJURP, HMGA2, HMMR, HNRNPA2B1, HNRNPAB, HNRNPC, HNRNPU, HSP90AA1, HSP90B1, HSPA4, HSPA8, HSPD1, IER5L, IGF2BP1, IL18, INAVA, IPO5, IQGAP1, JARID2, KDM3B, KHSRP,
KIF16B, KIF1B, KLHDC4, KRT18, KRT19, KRT7, KRT8, KRT81, LAMA5, LAMB1, LCORL, LDHA, LDHB, LDLR, LIMCH1, LIMD1, LMAN2L, LNPK, LRBA, LRP11, LRP1B, LRP8, LYN, MAGT1, MAP3K20,
MAPKAP1, MARCKS, MARK2, MAVS, MBNL1, MCM10, MGST1, MKI67, MORC4, MPRIP, MRPL12, MRPS25, MRPS34, MRTFA, MSH3, MTCH2, MTCL1, MTDH, MTPAP, MUC13, MUSK, MYADM, MYCBP2, MYO1B, MYO5A,
NAA20, NCAPD2, NCAPG, NDUFS4, NDUFS8, NEMF, NFE2L2, NFIA, NFIB, NIP7, NIPSNAP2, NOL10, NPLOC4, NQO1, NR6A1, NRIP1, NT5C2, NUDCD1, NUMA1, NUP155, OAZ1, ODR4, ORC4, OS9, PA2G4,
PAPOLA, PARP1, PARPBP, PBX3, PDE10A, PDE4B, PDLIM5, PELP1, PFKFB3, PFN1, PHGDH, PIGU, PIP4K2A, PITPNA, PITPNM2, PKM, PKN2, PKP4, PLCD3, PLCE1, PLCH1, PLEKHA7, PLPP1, PM20D1, POLR1D,
PON3, PPARG, PPFIA1, PPP1R13B, PPP1R9A, PPP3CA, PPP4R3A, PQBP1, PRDX1, PRKCSH, PRKD2, PRKDC, PRKRA, PROC, PRPF40A, PRPF8, PRR11, PSMF1, PTGES3, PTMS, PTPRG, PTPRM, PUM2, PYGB, R3HDM2,
RAB10, RABGAP1, RABL6, RACK1, RAD23A, RAD23B, RAD51B, RALGAPA1, RANBP2, RANGAP1, RBM15, RBM22, RBM28, RBMS1, REST, RFWD3, RFX7, RHBDD1, RHOT1, RNASE12, RNF10, RNF115, ROCK2, RPL15, RPL18,
RPL23A, RPL27A, RPL31, RPL36A, RPL37A, RPL39, RPLP0, RPLP1, RPLP2, RPRD2, RPS11, RPS12, RPS13, RPS16, RPS17, RPS18, RPS20, RPS27A, RPS3, RPS6, RPS8, RPSA, RRM2, RRP7A, RTN4,
RTN4RL2, S100A10, S100A11, S100A6, SCD, SCLT1, SEC61A1, SERBP1, SET, SF3B3, SGPP1, SHLD2, SHPRH, SLC12A2, SLC23A1, SLC25A16, SLC25A5, SLC27A2, SLC30A6, SLC31A1, SLC35F6, SLC38A1, SLC39A14, SLC39A6, SLC3A2,
SLC4A2, SLC7A5, SLFN5, SLK, SLX4IP, SMARCC2, SMC6, SND1, SNF8, SNRPA, SNW1, SNX24, SOAT1, SOX9, SPATS2, SPICE1, SPTBN1, SREBF1, SRPK2, SRRM2, SS18, SSH2, ST6GAL2, STIL, STMN1,
STOM, STRADB, SYNGAP1, SYT1, TANGO6, TBC1D16, TCP11L1, TEAD1, TEX10, TFAP2A, TFCP2, TGFBR2, TGFBRAP1, TIAL1, TK1, TLE5, TLN1, TM4SF1, TMBIM6, TMCC1, TMEM131, TMEM245, TNFRSF10A, TOMM20, TOP2A,
TPI1, TPM2, TPR, TPX2, TRA2A, TRERF1, TRIO, TRPC1, TRRAP, TSC1, TSPAN15, TTC3, TUBA1C, TUBB, TUBGCP5, TWSG1, UBASH3B, UBE2D2, UBE2D3, UBE2K, UBQLN1, UBTF, UBXN2A, UQCRFS1, URI1,
USO1, USP1, USP15, USP22, USP37, USP48, USP9X, UTY, UVSSA, VEZF1, VIM, VPS72, WWC1, XPO6, XRCC5, YARS1, ZC3H3, ZFAND5, ZFHX3, ZMYND8, ZNF217, ZNF704, ZNF75A, ZNRF3, ZZZ3

Down-regulated or lower (500):
AARS1, ABCC1, ABCC2, ABCC3, ABCC4, ABHD2, ABHD3, ACO2, AFF1, AGAP1, AKAP12, AKAP9, ALDH3A2, ALDH3B1, ANK3, ANKFY1, ANKRD44, ANTXR1, ANXA7, AOPEP, AP2S1, APP, APPL2, ARB2A, ARHGAP12,
ARHGAP18, ARHGAP26, ARHGAP5, ARHGEF28, ARIH1, ATP2A2, ATXN1, ATXN2, AUH, AVL9, BABAM2, BAIAP2L1, BCAS3, BDP1, BICC1, BICDL1, BIRC6, BMERB1, BPTF, BRAF, BRD4, BTBD7, CA12, CACNA1D, CALD1,
CALU, CAMK1D, CAPN2, CAPN7, CASK, CATSPERB, CCAR1, CCNYL1, CCSER2, CD44, CD46, CDC27, CDC42BPB, CDCA2, CEP170, CEP350, CERT1, CHD9, CKAP4, CLINT1, CLMN, CLSTN1, CLTC, CNKSR3, CNOT6,
CNTN1, CNTNAP3B, COL4A3, CPNE4, CREBBP, CSGALNACT1, CSTPP1, CTPS2, CTSL, CUX1, CYB5B, DAG1, DAPK1, DARS1, DCAF6, DCTN2, DENND2B, DENND5B, DHRS3, DHTKD1, DHX8, DIAPH1, DIP2B, DIS3L2, DIXDC1,
DLGAP4, DOCK1, DOCK5, DSTN, DUSP4, EBF1, EFNA5, EGLN1, EHBP1, EHMT1, EIF2AK1, ELMO1, EML4, ENOSF1, EPAS1, EPB41, EPHX1, EPS8, ERBIN, ERC1, ERC2, ERRFI1, ETFA, EVA1C, EVL,
FAM120B, FAM13B, FAM161A, FBXO17, FBXW8, FCGBP, FGA, FGD6, FGFR1, FHIT, FKBP10, FN1, FNBP1, FOSL1, FOXP1, FSD1L, FUT8, GAB2, GABARAPL1, GART, GCC2, GCNT2, GDA, GJD3, GLYR1,
GORASP2, GPATCH8, GPCPD1, GPR135, GPRC5A, GRAMD1A, GRAMD1B, GRID1, GSK3B, GSTP1, GTF2I, GTF2IRD1, GTF3C4, GULP1, HDGFL3, HECTD1, HERC1, HERC4, HGSNAT, HIP1, HKDC1, HM13, HMGCS1, HNRNPA1, HNRNPF,
HNRNPLL, HOMER2, HOOK3, HSPG2, IGF1R, IL13RA1, IMMP2L, INF2, INPP4B, INTS6, IQCB1, IREB2, IRS2, IST1, ITFG2, ITGB5, ITPR2, ITSN1, JMJD1C, JUP, KCNT2, KCTD3, KDM6A, KDM7A, KIAA0319L,
KIAA1328, KIF5B, KIFC3, KLF3, KMT2C, KTN1, LARP1B, LDLRAD4, LGALS12, LGR4, LLGL2, LPGAT1, LRMDA, LRP10, LRRFIP2, LSM14A, LUC7L, MAML3, MANF, MAP2K4, MAP7, MAPK6, MAPRE2, MARK3, MAST4,
MCU, MDM2, METTL16, METTL8, MFF, MIA2, MICAL2, MICAL3, MKLN1, MLLT10, MLPH, MLXIP, MORF4L1, MPP3, MRTFB, MSI2, MTFMT, MTHFD1L, MTUS1, MUC5AC, MUC5B, MYO18A, MYO19, MYO1E, MYOF,
NBAS, NCOR1, NCOR2, NEDD4, NFAT5, NGLY1, NIN, NKTR, NLK, NOP58, NPC1, NR3C1, NRCAM, NRG1, NRP1, NSD1, NTN4, NUMB, NUP160, NUP205, NUP88, OLA1, OPA3, OPHN1, OSBPL8,
OSBPL9, OSGIN2, P3H4, P4HB, PAFAH1B2, PAK4, PANK3, PAPPA, PARD3, PARN, PATJ, PAWR, PCDH9, PCED1B, PCM1, PCNX2, PCSK5, PCYOX1, PDE4D, PDE7A, PDE8A, PDXDC1, PEBP1, PHACTR4, PHF14,
PHF20, PHF21A, PHLPP2, PI4KA, PIK3C2B, PIKFYVE, PKN1, PLA2G4A, PLAUR, PLCB1, PLCB4, PLEKHA1, PLEKHA6, PLOD2, PNISR, POC1B, POFUT3, POGZ, POLG2, POLR1A, POM121C, PPIA, PPM1B, PPP4R3B, PRKCA,
PRKCE, PRKCI, PRPF39, PSD3, PSMA4, PSMD12, PTAR1, PTGR1, PTPRA, PTPRF, PTPRK, RAB31, RAB6A, RAI14, RANBP17, RAP1GAP, RAPGEF1, RASA2, RAVER2, RBFOX3, RBM12B, RBM26, RBM47, RBMX, RC3H1,
RERE, REV3L, RFX2, RGS20, RHEB, RHOBTB3, RHPN2, RICTOR, RIMKLB, RNF13, RNF19A, RNF43, RORA, RPL12, RPL13A, RPL19, RPS14, RPS6KA3, RPTOR, RSL1D1, RSL24D1, RUSC2, SAP30BP, SBF2, SCAI,
SCAMP2, SCAMP3, SCN9A, SEC31A, SERINC5, SFPQ, SFSWAP, SFTPA2, SFXN5, SGCD, SHANK2, SHTN1, SIN3A, SIPA1L3, SLC20A2, SLC25A43, SLC38A2, SLC39A11, SLC6A4, SLMAP, SLTM, SMC5, SMG6, SMIM14, SMURF1,
SNX14, SOS2, SPATA7, SPATS2L, SPECC1, SPG11, SPIDR, SPNS1, SPOP, SPPL2A, SPTAN1, SQSTM1, SREBF2, SRSF11, SRSF4, ST7L, STAT3, STK38, STK39, STRN3, STXBP5, TACC2, TAF15, TALDO1, TANK,
TAOK1, TAPBP, TBC1D8, TCF12, TENM3, TFPI, TGFB1, TGFB2, THADA, THOC1, THSD4, TIPRL, TLN2, TM4SF20, TM4SF4, TM9SF3, TMED9, TMEM123, TMEM135, TMEM164, TMOD3, TNFRSF10B, TNFRSF10D, TNPO1, TNRC18,
TNRC6B, TRAPPC9, TRIM33, TTC28, TTC7A, TTL, TTLL6, TUBB6, TUT4, TXNDC11, TXNRD1, UBE2E2, UBE2H, UGDH, UNC13A, USP32, USP34, USP4, USP47, USP6NL, USP8, VAV3, VCP, VGLL4, VPS13B,
VPS35L, VPS41, VWA8, WAPL, WASHC4, WDR12, WSB1, WWOX, XPO5, YIPF4, YTHDC2, YWHAG, YWHAQ, ZBTB20, ZC3H14, ZCCHC7, ZFP64, ZFP90, ZFX, ZNF644, ZNF652, ZSWIM5, ZSWIM7, ZYG11B, ZZEF1

Gene list: A549 S3I-201 10NM 24H
